Experiment: MITF KD 501MEL HUMAN GSE61966 RNASEQ DOWN
Species: Homo sapiens
Database: ChEA3 benchmark signatures
Content: genes that go down after a single transcription factor is knocked out, knocked down or overexpressed (GEO study)

Genes (222):
ABCE1, ACSL3, ACTG1, ACTR3, ADGRG6, ANLN, ANP32A, ANXA5, APOE, APOLD1, ARHGAP29, ASAH1, ATF4, ATP13A3, ATP1A1, ATP6V1C1, BAAT, BCAN, BHLHE41, BTBD10, CACYBP, CALM1, CAPN3, CCND1, CCT4,
CD63, CD68, CDK1, CDK2, CEACAM1, CENPF, CIT, CLCN7, CORO1C, CROCC, CSE1L, CTSL, DAB2, DCT, DDI2, DDX21, DEK, DENND2D, DNAJA1, DNAJB1, ECM1, EIF1, EIF4A1, EML4, EMP1,
ENO2, ETS1, FARP2, FEM1B, FEN1, FKBP4, FMN1, FSTL1, G3BP2, GAB2, GBA1, GGA2, GMPS, GPNMB, GRK3, GSTO1, GSTP1, H2AZ1, HAS2, HDAC2, HIPK2, HLA-A, HMGB1, HMGN2, HMMR,
HNRNPA3, HNRNPF, HNRNPUL1, HOOK2, HP1BP3, HPDL, HPGD, HPS4, HSP90AA1, HSP90AB1, HSP90B1, HSPA1B, HSPA4, HSPA5, HSPA8, HSPD1, HSPH1, ICE1, IFI16, IGSF3, ITGA7, IVNS1ABP, JAG1, KCNAB2, KDM1A,
KIF4A, KPNA2, KPNB1, LDHA, LPCAT1, LRRC58, LRRK1, MACROH2A1, MCAM, MCM4, MCM6, MDH1, MET, MICAL1, MITF, MKI67, MLANA, MLEC, MME, MT-ATP6, MT-CO2, MT-CO3, MT-CYB, MT-ND1, MT-ND2,
MT-ND5, MT-ND6, MTDH, MTRNR2L1, MTRNR2L10, MTRNR2L12, MTRNR2L4, MTRNR2L6, MTRNR2L8, MYH10, MYO5A, NAV2, NBL1, NCBP2, NOP56, NPM1, NUCKS1, NUP58, OSBPL8, OTUD7B, PARP1, PBRM1, PDE4DIP, PDIA6, PFN2,
PGAM4, PMEL, PPARGC1A, PRRC2C, PTBP3, PTMA, PTTG1IP, QPCT, RAB27A, RAB7A, RAD21, RBM3, RMND5A, RNASE12, RPL39, RPL9P8, RPS18, RPS4X, RPS6, RRM2, RTF2, SCRN1, SEMA5A, SEMA6A, SEPTIN9,
SERPINF1, SH3BP4, SH3PXD2B, SLC19A2, SLC22A5, SLC31A1, SLC39A14, SMC4, SNRNP200, SPAG9, SQSTM1, SREBF2, SSR3, STIP1, STOM, STRADB, STT3B, STX7, SWAP70, TACC1, TAGLN2, TDRD3, TEAD1, TMPO, TNFAIP3,
TNFRSF19, TOP2A, TPT1, TRAK2, TRIM63, TRPM1, TSPAN3, TTC39A, TUBA1B, TUBA1C, TUBB2A, TYRP1, UBB, UGCG, UPP1, VGF, VMP1, WDFY1, XPO1, ZC3H13, ZFYVE16, ZNF106
